# TAF15 Motor Neuron Knockdown GSE77702

Organism: Homo sapiens
Source: Enrichr library RNA-Seq Disease Gene and Drug Signatures from GEO
Set type: genes differentially expressed between conditions of a GEO RNA-seq study
Resource: http://www.ncbi.nlm.nih.gov/geo/

Up-regulated or higher (496):
CSDE1, PDE4DIP, NRCAM, ZNF644, MLLT3, ARHGEF12, SLC38A1, FZD3, USP47, DOCK7, KPNA5, H3-3B, HIPK3, RAN, SPECC1L, PTBP2, SON, DOP1A, RIF1, NAV3, BIRC6, ANKRD50, SCN3A, ATP6V1A, SV2C,
TOP2B, AGTPBP1, SACK1A, CLASP2, KDM1A, CDH11, RBM39, XPR1, DYNC2H1, RP11-382A20, GOLM1, SLCO5A1, IVNS1ABP, REV3L, ANK2, FOXP1, RAD21, ADGRL3, GNAI3, CCT2, CBX5, ZDHHC17, AKAP9, CSNK1A1, H1-4,
SLC5A3, IDH1, CEMIP2, MARCKS, PHIP, FBXW7, HSPA13, SETX, BLOC1S6, CXADR, SKIL, HMGN1, TMEM45A, CNR1, ATM, TRIM2, RPS4Y1, HLA-DQA1, ZNF91, DCBLD2, PTPRO, EIF4B, PPP1CB, AC010970, ATP2B1,
FEM1B, CDC5L, AHNAK, CYP51A1, PNISR, SHC3, ZBTB38, MEIS2, FAM171B, BCLAF1, RTN4, SRSF6, PGM2L1, ADGRV1, OSBPL8, ANKRD36, RUNX1T1, ZDHHC2, RC3H2, CAMSAP1, PLPPR1, CLTC, DHX9, CTNNB1, SCG2,
WNK3, MICA, PLXDC2, RANBP2, SLC39A10, SUGT1, BDP1, EIF4A2, CCDC88A, ADGRL2, SPTAN1, EPS15, MYO1B, SP3, RAPGEF6, LRP1B, SCN2A, NSD3, ATP5F1A, XKR4, EIF5, MSANTD3-TMEFF1, NPM1, MEIS1, GOLGA4,
SF3B1, ACVR2B, COPB1, SLC44A5, PPP1R9A, RPL9P8, ACTR3, DYNC1I2, PRKACB, HNRNPH1, STMN1, NSD1, HERC1, MIPOL1, EPHA7, KIDINS220, MORC4, PDE4B, AHNAK2, PJA2, VEZT, YME1L1, ARRDC3, MTURN, PTCH2,
SYNE2, ACAT2, MCL1, CHD4, CAPRIN1, ITGB1, PLK2, USP22, LIN7C, FXR1, WDR47, DUSP4, CEP350, DDX3Y, TBC1D8B, JAKMIP2, KIF5C, TTN, N4BP2L2, ZNF148, ZNF518A, MAGED2, HMGB1, VCAN, AP000769,
SMAD2, ALPK2, EIF3A, TIA1, SLC4A7, PCDH9, PAFAH1B2, DCLK1, ZNF518B, RGS4, SMCHD1, AKAP12, RPL7, CHD9, CSRNP3, LCOR, EEF1A1, HMGCR, TMSB10, NUCKS1, RHOU, MED13, MRPL42, FRK, EEF2,
FNDC3A, CEP97, DDX6, UNC5C, TMEM132B, NGRN, ANKRD36C, SKIC3, PPEF2, CEP170, PSMD1, GPBP1, OPA1, SLIT3, FOCAD, MYL6, TPR, MYH10, CAND1, CHRM3, N4BP2, KIF21A, INTU, ACSL3, PPIP5K2,
MIB1, HAPSTR1, TSHZ1, GTF2I, MMP16, XRCC5, PDS5B, TSHZ2, CHL1, COL4A2, KIAA1328, FAT3, CNOT7, ZMYM4, NCOA4, ZNF711, NLGN4Y, MTMR9, APC, ANXA2, RPS23, RACK1, FNBP1L, FBXL5, IL1RAP,
PDP1, KTN1, SMARCA5, OGT, SCN9A, GRIA2, ZNF562, MAP2, CSMD3, FAT1, ZNF286A, UBR5, NWD2, ARHGAP35, BPTF, CDH6, LUC7L3, LPGAT1, INPP5F, IRGQ, SFMBT2, ELAVL2, EZR, KDM5B, TNPO1,
PCSK5, DDX5, DPYSL2, XRN2, SRSF3, RAB27B, KALRN, USP15, CDC42, ARHGAP5, ZNF124, ASTN2, CANX, SCYL2, ZNF292, FAM241A, ZBTB10, NBEA, SMARCA1, POLR2B, SOX11, PCDH17, CLCN3, PDS5A, KLHL24,
ALCAM, PSD3, COL5A2, ORC4, CTNNA2, HECTD1, SLC38A2, DCP2, ZNF462, TBC1D9, SLC8A1, CAMSAP2, LAPTM4B, RUFY3, ZNF121, KLHL7, NONO, RPL4, ATRNL1, RPS19, NDUFS1, GDI2, MACF1, IGF2R, MDM2,
NUDT21, ANKRD12, TNRC6B, ZNF146, HSPA4, SYNE1, IL6ST, OGA, VIM, COL4A1, SPTBN1, AKAP6, GOLGB1, IPO5, SPAG9, PCM1, ARL5B, RO60, ZYG11B, ASCC3, PBRM1, RIMS2, PHF3, IARS1, FAM169A,
ZNF354B, CLIP1, SESN3, NELL2, HMGCS1, TGFBR1, DMXL2, RABEP1, HNRNPU, ODF2L, RPAP2, ZNF24, ZMYM2, RPS3A, ZNF638, SHOC2, LIFR, MGA, TXNIP, RPL5, FSIP2, CNN3, NBAS, ATP13A3, H4C5,
TRIO, SPECC1, PRKAR1A, CCT6A, LRRTM4, UBA6, BOD1L1, MAN1A2, NEDD4, PPP1R12A, PANK3, PTEN, RIMKLB, ATXN3, TMOD2, MAPK6, NRIP1, PTGR3, DDX17, LIX1, FLNA, USP34, SOD2, DICER1, RLIM,
BACH1, ROBO1, RB1CC1, ZNF451, USP9Y, MTCL3, PHF14, ZFR, SMARCAD1, CDS2, CYLD, DYNC1H1, TULP4, QKI, MYO9A, SENP6, TTC3, VPS13C, KIF5B, AZIN1, SLC30A9, NRP1, SLIT2, CNST, MATR3,
CD46, LTN1, CTNNA1, PTPRG, G3BP2, TP53BP1, DYNC1LI2, PLCG2, EPRS1, BCAT1, PIK3R1, NTRK3, CACNA1E, CAPZA1, HLTF, ITGAV, CHD1, TBL1XR1, WDR74, ARHGAP21, LARS1, LRP6, HSPA8, ALMS1, NCKAP1,
SEC23A, CALM2, SMC3, CAMTA1, PRUNE2, NOPCHAP1, TAOK1, HDLBP, TET2, RANBP6, GRIA1, CDH2, KIF1B, U2SURP, GAP43, KLHL9, SLC25A3, TRIP12, ATP9A, PSAP, NRSN1, BRWD1, DNAJC10, RIMBP3C, SACS,
ATRX, SET, EDIL3, DDB1, NUFIP2, BAZ2B, CHML, THSD7A, BLTP1, RGPD6, DST, UBE3A, NRXN1, EIF4E, STMN4, GFRA1, DHX15, UNC13B, CCNG1, UBC, MYCBP2

Down-regulated or lower (494):
NRSN2, SOS1, AGRN, PRPF8, USB1, RPRM, JPH4, FAM219A, EIF3C, CLPTM1, HSBP1, AP1S2, PGAM1, DPYSL3, TBX2, GPR173, VAMP2, USP11, SF1, DBN1, PLXNA3, INA, DDX39B, ARHGDIA, DDAH1,
ATXN10, SYT3, RPL39, HOXB5, UBAP2L, CFL1, SHROOM2, GSK3A, RAC1, NAP1L3, PEBP1, HNRNPA2B1, DCTN1, CLSTN1, MAP1B, MDH2, RUSC2, SNRNP200, RUSC1, MTND4P12, TUBA1B, PCDHGC3, SYT1, BSG, CDK5R2,
PIANP, HNRNPA3, PRRT2, RIPOR1, FASN, HNRNPUL1, KHDRBS1, MAP1A, LARP1, PEG10, GSK3B, ACHE, HSP90AA1, WBP2, VAT1L, ILF3, KDM5C, EIF1, ACTG1, CTDNEP1, CIC, BSN, NOLC1, MT-CO2, KMT2D,
NNAT, DNM1, KLHL13, MEX3A, CRABP1, RBP1, ALDOC, DPYSL5, SPOCK1, CAPNS1, SNAP25, COX5A, SETD5, GPM6B, EPB41L1, YWHAE, VAT1, MAP4, TUBB, H1-0, PDIA3, ENO1, RPL9, LRP1, ZYX,
PARP6, EIF1B, NEFM, GNG2, OLFM2, RNF157, RAI1, FRMPD3, PAFAH1B3, CTIF, SHANK1, CPLX2, AGPAT1, PCBP1, FRY, MORF4L2, ARHGAP33, VGF, CNTFR, ANKS1A, KIF1A, NRXN2, FHL1, GSE1, BASP1,
ATP2A2, MT-CYB, IQSEC1, PNMA1, KIF3C, WIZ, HNRNPUL2, ARF4, TLCD3B, NFASC, POM121, COTL1, ALDOA, CYFIP2, MT-ND2, TPI1, PTMS, STMN2, SV2A, RTN1, SRRM4, ONECUT3, PEA15, ACTB, GIT1,
NUCLEOLIN, MT-ND1, MTRNR2L4, ATP6V0C, TUBB2B, PACS1, PPP2R1A, SLC5A7, SLC7A1, ATP6AP2, TRIM67, SLC25A6, MYC, TP53I11, KHSRP, GNG4, EIF2AK1, L1CAM, HSP90AB1, HMGA1, MIF, GNB1, CDK16, TAF15, PLPPR3,
RAB5B, NCAM1, PIP5K1C, MTRNR2L12, TUBA1A, CLIP3, NSMF, ARF1, STXBP1, TP53INP2, RAB3B, DVL3, RPS15, GANAB, LDOC1, SPEN, PRR36, NEFH, CALM3, MYO5A, TTYH3, CELSR2, CLSTN3, LINGO1, CRMP1,
DYNLL2, NEFL, CCNI, SEZ6, TSPAN7, MARCKSL1, YBX1, NEDD4L, NCALD, MAPRE2, MLF2, CMIP, CADM1, BEX3, MAP6, ATXN2L, POLR2A, MORF4L1, PRTG, SPOCK2, SBK1, CAMK2N1, DYNLRB1, PLPPR2, ONECUT2,
ARL10, RPLP1, CASK, FUS, HNRNPH3, NSG1, EIF1AX, MAPT, EPN1, ELAVL3, TUBB3, BLCAP, BAG6, FSCN1, RPL18A, RAB3A, TUBB2A, SKAP2, RPL27, ZMIZ1, TGOLN2, PKM, SYT4, APP, RBFOX1,
PRAF2, CSNK1D, NREP, BAZ2A, SSBP3, PFN1, CAPZB, EIF5A, HNRNPA1, FAM168A, CSNK1E, RAB6A, IDS, MT-ND3, CCDC184, RPL28, NACAD, RERE, SALL2, TLE5, TANC2, UBE2V1, MAPRE3, DLGAP4, SCN3B,
HNRNPD, GRB2, KIF5A, APLP1, KDM6B, RNF187, KLC2, SLC25A23, NAV1, APBA1, WASF1, PA2G4, MLLT11, FLOT2, PLD3, SH3BGRL3, GRINA, SLC18A3, TMEM59L, ADGRL1, GPI, NCOA6, PPDPF, RPS4X, PTMA,
PRKACA, MAGED1, JPT1, SREBF2, ATP6V1F, ARHGAP36, MAPK8IP2, POGZ, NDST1, RAB6B, COL6A1, FTL, ELAVL1, HOXA4, GAPDH, AP3D1, DCAF7, NKAIN1, PCBP2, RNF44, POM121C, AUTS2, DUSP8, PLBD2, NOVA2,
KMT2A, PHOX2B, RPS16, MT-ND4, PTOV1, MTRNR2L8, LENG8, RPLP2, ABCA3, VANGL2, GABBR1, RAB11B, UBQLN2, SMC1A, LRRC4B, TPGS2, CREBBP, SYP, CKB, PRRC2A, YWHAZ, EVL, SMS, MT-ND5, FKBP8,
UBR4, DISP2, MTRNR2L6, ST8SIA2, MT-ATP6, ATP6V0A1, DCX, PAK2, APC2, WNK1, SST, KIF21B, RTN3, YWHAQ, MSL1, ACOT7, PRRC2B, SCD, PFN2, RAPGEF1, PTGES3, UBA1, HECTD4, GABARAP, PAK3,
OCRL, TAB3, EEF1A2, MTND2P28, ASAP1, PIK3R2, PPIA, ATN1, RPSA, ARF3, MT-CO3, HSPA5, NOVA1, TUBB4A, ELAVL4, TPM4, NOL4L, TSPYL4, MT-ND6, GNB2, ANKRD52, NMNAT2, ASIC1, EIF4EBP2, MIDN,
TKT, BSCL2, ATP1A3, TMSB4X, GNAO1, WNK2, AP2B1, PABPC1, YWHAG, ARID1A, HIPK2, NLGN2, CYB5R3, RPS2, TIMP2, LDHA, ANKFY1, MTATP6P1, ISLR2, SRGAP3, CACNG4, MTCL2, PITPNA, SNCG, FAIM2,
PCDHGB6, CS, FLOT1, GABRA3, PLEKHA6, FTH1, RAB7A, CACNG7, HOXA5, SMARCA4, PGK1, HOXB3, MAST1, PSME3, SHISA5, NDFIP1, ATP5F1B, B4GALNT1, MPPED2, RTL8C, YLPM1, SCAMP5, GNAS, PRRC2C, PLXNA1,
PPP1R11, MRFAP1, GDI1, NT5DC2, OAZ2, HCFC1, MAZ, WBP11, ACVR1B, SRRM2, UBE2R2, FXYD6, SEZ6L, ENO2, SMG7, SYN1, GLRA2, SRCAP, DCC, PCBP4, CELF3, MBTPS2, IGLON5, FGF13, PSMB2,
ATAT1, TNPO2, BACH2, UBE2QL1, HOXC4, MT-ND4L, RPL12, RPL8, PKD1, HNRNPA0, NCOR2, NKX6-1, EIF4G2, ACSL4, MTRNR2L1, SDC3, CADM3, DYNLL1, SEZ6L2

Study: GSE77702
